Gene list: YS-035
Species: Homo sapiens
Database: Enrichr library LINCS L1000 Chem Pert Consensus Sigs
Set type: genes differentially expressed after treatment with a drug or compound
Resource: https://maayanlab.cloud/sigcom-lincs/#/Download

Up-regulated or higher (248):
ABCA6 ABCA8 ADAMTS1 ADGRL2 ADIPOQ ADO AGT ALCAM ALG8 ANOS1 ANXA1 APBB2 AQP3 ARG2 ARHGAP17 ARMCX2 ASPM AZGP1 BACH2 BAZ1A BEX1 BID BIRC2 BPGM BRCA1
BUB1 C2CD2 CA2 CAMSAP2 CAPN2 CASP10 CASP2 CCDC92 CCK CD36 CDC20 CDC7 CDH2 CDH6 CENPE CEP55 CHD7 CHEK2 CIT CKAP4 CLDN10 CLIC3 CNOT8 COG2 COL3A1
COL4A1 COL5A2 CPB1 CPE CRCT1 CRIP1 CSRP1 CX3CL1 CXCL8 DEFB1 DEPDC1 DHCR24 DHRS3 DHX32 DIPK1A DLX2 DOCK10 DPYSL3 DZANK1 E2F5 EIF1AY EIF2S2 EIF5A ENC1 ENTPD6
EPB41L4B EPHA3 EXOSC10 EXOSC4 FANCI FAXDC2 FGFR2 FLG FLRT3 FSD1 FZD4 GALNT1 GATA6 GJA1 GLDC GLO1 GLUD1 GNE GNLY GSTP1 HAT1 HBB HERPUD1 HLA-B HLA-DQA1
HMGN2 HMMR HOXB2 HYOU1 IDH3A IFI44 IFI6 IL32 ILF2 IMPA2 IRAK1 IVNS1ABP JCHAIN JPT2 KAZN KCTD14 KIF11 KIF1B KIF20A KLK10 KLK5 KRT14 KRT16 KRT23 KRT6A
LAT2 LGALS1 LGR5 LPL LRIF1 LRP8 LTF LUM LYPD1 LYZ MAD2L1 MAMLD1 MANF MAP4K4 MDFIC MLEC MMADHC MMP16 MMP2 MRPL20 MTA1 MYBL1 NDC1 NEIL3 NELL2
NETO2 NFATC3 NKX3-1 NMU NPTX2 NTS NUP155 NUP160 NXT2 OBSL1 ODC1 OXCT1 P3H2 PAK1 PDE3B PDZK1IP1 PERP PFN2 PI3 PIGB PIP PKP1 PLAC8 PLCB1 PNOC
PPBP PPP1R3C PPP2R1B PSAT1 PSMA1 PSMA6 PSMB3 PSMC3 PSMF1 RAP1GDS1 RBP1 REEP5 RER1 RHOA RND3 RPS4Y1 RRS1 RTP4 S100A10 S100A12 S100A6 S100A7 S100A8 SCAND1 SEL1L
SERPINB2 SERPINE2 SH3BP4 SHB SHLD2 SLC1A4 SLC25A15 SLC25A46 SLC38A2 SLC39A6 SLC6A14 SLPI SNRNP40 SNRPB SNX7 SOX11 SOX9 SPEN SPINK5 SPRR1A SPRR1B SPRR2B SRC SRGN ST6GAL1
STMN1 SUPV3L1 TACSTD2 TARDBP TBC1D9 TFPI2 TM4SF1 TMEM158 TMEM45A TOR1A TRAK2 TUBA1A TXNDC9 UAP1 UGT2B28 VBP1 VCAM1 VCAN XYLT1 ZDHHC13 ZNF365 ZNF395 ZSCAN18

Down-regulated or lower (245):
TGFBR2 STAB1 IGFBP2 MAFF ABCC5 ATXN7 ASRGL1 KRT8 OGFRL1 SQSTM1 SGCE TRIP6 PCP4 PBX1 APOD SCG5 HPRT1 FABP5 A2M APOC1 BPHL TCEA2 LPAR2 DPEP1 SPINK1
FCGBP ENPP2 CALB1 IL6ST MICALL2 TSPAN4 MMP12 MAP2K5 GRB7 RAB15 PCDH9 CTSH ZNF277 DPP6 MAF SLIT2 CRABP2 CILP NPL RRAGD ACTG2 MITF SLC7A7 GBE1 EPHX1
TNS3 ZNF12 RALA ST3GAL5 MSRB2 ETS2 AP1M2 TXN CAPN6 GLB1 EDN3 MTUS1 NINJ1 TNC BCL2A1 MBP MMP14 TSPAN5 MXRA5 TUBB2B PCLO LYN NAP1L2 PDE4DIP SPTAN1
PELI1 MICALL1 FABP1 AP2M1 MAST2 TSPAN13 PEG10 SESN1 CST1 MYLK DCLK1 DUSP2 LY75 SOCS2 TSC22D1 DDX10 ERAP2 MGLL COL4A5 CLEC11A MME DST RXYLT1 SOD2 LGALS9
TSPYL5 ZMYND8 ACTN4 RFTN1 C3AR1 KLF9 F12 SAT1 CCL19 FGFR1 AK4 TKT DGLUCY OGDH CEBPZ MAN1C1 RAP1GAP ALDH1A1 OGDHL CHI3L1 G6PD CLEC2B ABCG2 RIPK2 TMT1A
HSPA1A RBPMS ADGRE5 ACD RASA4 RFC2 SHC1 IKBKE FIS1 KCNJ2 CREBL2 ID2 AREG SPRY2 ATP8B1 DIAPH2 GREM1 ATG3 UTRN P4HA1 PLXNB2 ADM MFAP4 AKR1B10 TWF1
RTN2 CD163 TXNIP SERPINA1 PIR KRAS DLD TUBB2A FBLN1 NRN1 CPVL TCN2 FAM162A CCL21 GDF3 MATN2 SMTN TRAPPC6A CTDSPL ADAMDEC1 GAL CHN2 CD81 IL18 GPNMB
NBN PRKACB BSPRY SRPX LAMA5 C2CD5 NR3C2 ZNF423 DES PTK2B TRAF3IP2 NANOG RAD23B HAUS2 IGF2BP3 NUPR1 IGLL1 SFRP4 ALDH7A1 RNF167 GRN AMPD3 MYO5C ISLR FGF9
DNAJC2 PTPRD MICAL1 EIF3L STOM SPINT2 PCBD1 CSRP2 SPRED2 DENND2D TNFSF4 COBL GNA11 FTH1 TRIM14 TIMP3 SH3BGRL PHLDA2 MID1 GATA2 TNNT1 ECM1 VSIG4 CDH1 NLRP2
STXBP2 FGFR4 APOE PILRB EPCAM TFAP2C TSPO LAMB1 DDIT4 MCUR1 BMP4 AEBP1 HMOX1 SCPEP1 GPX2 MMP9 PDGFA DMTF1 PLAT GCH1
